Organism: Homo sapiens
Source: Enrichr library LINCS L1000 Chem Pert
Set type: genes differentially expressed after treatment with a drug or compound
Resource: https://clue.io/

Up-regulated or higher (53):
- AQP1 (aquaporin 1 (Colton blood group))
- BMP10 (bone morphogenetic protein 10)
- DRAM1 (DNA damage regulated autophagy modulator 1)
- PHKB (phosphorylase kinase regulatory subunit beta)
- KDM4C (lysine demethylase 4C)
- DKC1 (dyskerin pseudouridine synthase 1)
- RNMT (RNA guanine-7 methyltransferase)
- CTBP2 (C-terminal binding protein 2)
- BCR (BCR activator of RhoGEF and GTPase)
- RAD50 (RAD50 double strand break repair protein)
- EPHX2 (epoxide hydrolase 2)
- HCG4B (HLA complex group 4B)
- ATP2A3 (ATPase sarcoplasmic/endoplasmic reticulum Ca2+ transporting 3)
- ANXA11 (annexin A11)
- ITGA4 (integrin subunit alpha 4)
- EMC7 (ER membrane protein complex subunit 7)
- ARHGEF6 (Rac/Cdc42 guanine nucleotide exchange factor 6)
- ATG4A (autophagy related 4A cysteine peptidase)
- ITGB2 (integrin subunit beta 2)
- CYP51A1 (cytochrome P450 family 51 subfamily A member 1)
- HOMER2 (homer scaffold protein 2)
- HMGA2 (high mobility group AT-hook 2)
- CEP85 (centrosomal protein 85)
- AP2S1 (adaptor related protein complex 2 subunit sigma 1)
- FANCC (FA complementation group C)
- RPA2 (replication protein A2)
- HROB (homologous recombination factor with OB-fold)
- ATXN10 (ataxin 10)
- IL21R (interleukin 21 receptor)
- EPOR (erythropoietin receptor)
- C2 (complement C2)
- BRD4 (bromodomain containing 4)
- UBQLN2 (ubiquilin 2)
- LDB3 (LIM domain binding 3)
- LAMP5 (lysosome associated membrane protein 5)
- TM2D1 (TM2 domain containing 1)
- ANO1 (anoctamin 1)
- NPPB (natriuretic peptide B)
- TBXA2R (thromboxane A2 receptor)
- GAA (alpha glucosidase)
- ERG (ETS transcription factor ERG)
- RPN1 (ribophorin I)
- DTNB (dystrobrevin beta)
- ABCD3 (ATP binding cassette subfamily D member 3)
- CCHCR1 (coiled-coil alpha-helical rod protein 1)
- GUCY1A1 (guanylate cyclase 1 soluble subunit alpha 1)
- SGF29 (SAGA complex associated factor 29)
- GDI2 (GDP dissociation inhibitor 2)
- HRC (histidine rich calcium binding protein)
- UMPS (uridine monophosphate synthetase)
- JAKMIP2 (janus kinase and microtubule interacting protein 2)
- MAP3K4 (mitogen-activated protein kinase kinase kinase 4)
- IMPG1 (interphotoreceptor matrix proteoglycan 1)

Down-regulated or lower (97):
MELK, CLOCK, METTL4, APOL5, GRIN1, NPRL3, MISP, CES3, CARD10, AMD1, CASKIN2, ANKRD12, ABCC8, BRCA2, DBI, ALDOA, ASGR2, HAX1, ACTB, AKR1C1, DUSP3, PHC1, ABCA1, COX7A2, ALDH1A3,
RASA1, MYL9, HFE, CLEC1B, INHBE, CHN2, INTS3, CD164, COX7B, BLK, CD209, CLDN11, GFPT1, ENPP1, CD81, TLE1, CSGALNACT2, NPAS2, PLEKHJ1, DLGAP5, HLA-DRA, DUSP1, CDC14B, ALDH9A1, ABCC3,
FZD1, APMAP, CDKN1A, TBC1D16, ELAVL4, SHC1, TM9SF3, ABCE1, GBP2, CLN3, HDAC6, MIF, ANAPC5, TMEM230, IKBKE, ACO2, TIMELESS, APOC4, DDX4, MAPKAPK2, PIP4K2B, CLPP, CD36, RUVBL1, RAB27A,
ARPP19, ATF4, ZNF451, CNOT7, ABCC6, EP300, CA4, CNOT4, ACOX1, CLEC2B, APOE, HBB, NFIB, COCH, SYPL1, BNC2, B3GALT1, GRM4, MEF2C, COPB2, LSR, FST

Set: CPC011 PC3 24H-vindesine-10.0
